Organism: Homo sapiens
Source: Enrichr library RNAseq Automatic GEO Signatures Human
Set type: genes differentially expressed between conditions of a GEO RNA-seq study

Up-regulated or higher (250):
CWH43, SLC2A3, HYOU1, RASSF5, NUCB2, SIPA1L2, NDRG4, RNF19B, MUC20, PLEKHA6, NOD2, ZFP36, DCUN1D3, NIBAN1, CHAC1, TTC39A, TM4SF19, WIPI1, AFDN, ABCA12, MTRNR2L12, SERPINB9, MMP10, GTPBP2, TRIB1,
TRPV3, DENND2C, CRELD2, ULK1, MAML3, ARG2, PNRC1, GALNT3, ESRP1, LYPD5, ESYT3, DDIT3, ADGRG1, RP5-1187M17.10, TSPAN13, ASS1, MANF, SNRK, RHOF, TMEM45B, MT1L, H2AC6, IRF5, YPEL3, NIPA1,
MMP1, ABCC3, CLINT1, HBEGF, CORO2B, SYT7, BIRC3, NR1D1, CERS3, TRIB3, MAFG, MFSD6, RNASE7, SPRR2D, EEIG1, BSPRY, ZDHHC21, MTRNR2L8, MYO5B, NPAS2, SLC17A5, ELOVL7, ATP9A, MAL2, ZNF841,
SESN2, DNAJB2, UBALD2, NUPR1, GTF2IRD1, RIOK3, FAM114A1, MPZL3, KRT80, MAP1LC3B, NFKBIA, NECTIN4, KDELR3, LCN2, SGCG, GK, SLC12A6, SLC5A1, ITPKC, GRB7, GDF15, PDIA4, CYSTM1, AKAP17A, SLAMF7,
SYVN1, RAB43, ELF3, SLC30A2, SLC28A3, ABCG1, FADS3, NAMPT, WASL, GPAT3, H2BC4, SERPINB1, NDEL1, BMAL2, DNHD1, FTH1, PIM1, TRIM16, ATG101, ARHGEF16, IRAK2, ARFGEF3, RAPGEF5, ERO1A, HDAC9,
CYB561, GFPT1, SLC39A7, MXD1, PNLIPRP3, NRBF2, MTRNR2L1, CBX4, ERN1, CRELD1, PTPN12, HSPA1A, P4HB, UPP1, BLVRB, RAP1GAP, TMCC3, ABLIM3, TNFAIP2, UNC13D, IL13RA2, IGFN1, KLHL21, DUSP8, KCNK1,
TRIM17, NAMPTP1, GMPPB, SEMA3B, ST3GAL1, NCF2, DOK4, SGPP2, GSDMB, PANX2, CNNM4, RAB11FIP1, LURAP1L, ACSL1, MCTP1, CFAP20DC, HMOX1, GAB2, NPC1, TM6SF1, MTRNR2L6, ATP2C2, TREM1, ATP6V1B2, B3GNT3,
BMP2, EHF, CAST, KCTD5, ZNF365, AP000322.53, TJP2, DEDD2, PELI1, ABHD5, OCLN, CDK2AP2, MAPK13, KDM7A, MAP3K8, SLC3A2, VEGFA, CTSL, GMPPA, LARP6, SDR16C5, ERBB3, SIRT7, CASP4, IL33R,
DENND1C, LCE3D, ATG9B, ADM2, BICDL2, LPIN2, P2RX4, HSPA5, PPP1R15A, PLEKHM1P1, NDRG1, IL6R, CDKN2B, GSE1, FUT3, GLRX, WTAPP1, HM13, RFFL, MTRNR2L4, GOLGA2, MT1X, CH507-396I9.3, CLDN7, BRPF3,
CLDN4, HOXD1, PRDM1, ACADVL, OSBPL2, EPHB3, ITSN2, SDCBP2, HERPUD1, HSP90B1, ERV3-1, PPP2R2D, SQSTM1, AKTIP, CCL20, MKNK2, CDC42BPG, HK2, PLIN2, ADCY7, PHLDA3, MT1G, ANXA1, ZNF432, FTL

Down-regulated or lower (250):
FN1, DDX60L, LAP3, HMMR, CDC20, NETO2, BUB1, SEPTIN11, TGFBI, FBN1, TTK, MYL9, THY1, KCNJ15, PCNA, ASPM, IFIT1, CPS1, MKI67, NEFL, SAMD9, COL6A3, CFAP251, MDN1, CCNB2,
GCNT1, MOB3B, LARGE2, COL8A1, PNPT1, IFI35, NTM, ARHGAP11A, TPX2, NDC1, TPM1, SACK1D, GEMIN5, NOLC1, SLFN12, CSE1L, IFITM1, SP110, VRK1, TMPO, MCM6, HNRNPAB, LMNB1, PTHLH, COL4A1,
DKC1, ADAMTS6, GBP1, S1PR3, CKAP2L, CFH, STIL, ADAMTS12, DHX33, ADAMTS1, SFRP1, PPT1, DKK3, ITGA4, ARL4C, TGIF2, FOXM1, DIAPH3, MARCHF4, APEX1, ALDH7A1, WDR3, IFNK, CTPS1, KIFC1,
KIF22, PAPPA, MELK, COL5A3, CENPF, ANLN, XAF1, HEG1, CDCA2, KPNA2, CALD1, CDCA7, BZW2, FARSB, GPATCH4, CENPE, TPM2, TGFBR2, OAS1, JAG1, IFI6, ALDH1B1, MEST, LIG1, SP100,
PRC1, NCAPH, TROAP, BUB1B, PARP10, IFI44, FANCI, WNT5A, PARP9, PALM2AKAP2, KIF20B, HMGB1, SKP2, SNAI2, SPON2, PDPN, PUS7, AMOTL2, MX2, CKS1B, KIF15, STMN1, CCNB1, LDHB, ITGA11,
PDGFRB, ITGB6, CLDN11, COL5A1, ROR1, CRIM1, ABCE1, PA2G4, CDCA5, MCM3, RUVBL1, RRM1, STAT1, EFEMP1, AMIGO2, IVNS1ABP, RFC3, TBX2, FSTL1, POLR1E, ERCC6L, IGFBP7, BST2, PRKDC, TSPAN9,
OLFM2, TAP2, TOP2A, TACC3, CCN1, VCAN, UBE2C, RRM2, PTPRK, OAS3, COL12A1, NOP56, IFI44L, MX1, BRCA1, ZWILCH, SERPINE2, USP18, RHOBTB2, COL6A1, TRIM22, COL4A2, GLIPR1, TMEM97, CIT,
AURKA, SUPT16H, DARS2, METTL8, EPSTI1, COL6A2, KIF20A, SHCBP1, DKK1, WDR12, LTBP1, SAMHD1, PAICS, KNL1, OAS2, HERC6, PLOD2, TYMS, IFIT3, NCAPG2, MCM4, NF2, MAD2L1, NUCLEOLIN, PFKM,
SMC2, GREM1, DDX60, KIF2C, CKS2, UTP20, SRSF7, TRIP13, MTHFD1, COL5A2, CCN2, RACGAP1, NLN, DEPDC7, CCDC80, IQGAP3, IRS1, CCT2, MGME1, IFIT5, SPAG5, BGN, KIF23, CXCL14, GAS6,
PMEPA1, CHTF18, COL1A2, POLR1A, STARD13, FBN2, COL18A1, NRP2, ZNF469, SPARC, HJURP, NCAPD3, RBMX, FST, LMCD1, SAMD9L, SPDL1, COL1A1, AEBP1, FAM167A, ISG15, RIGI, LYPD6, DCN, NREP

Gene set: Primary Keratinocytes Exposed Cannabidiol GSE131565 1
Study: GSE131565
